Organism: Homo sapiens
Source: Enrichr library LINCS L1000 Chem Pert
Set type: genes differentially expressed after treatment with a drug or compound
Resource: https://clue.io/

Up-regulated or higher (40):
- UAP1 (UDP-N-acetylglucosamine pyrophosphorylase 1)
- EGR1 (early growth response 1)
- LYZ (lysozyme)
- DNAJB1 (DnaJ heat shock protein family (Hsp40) member B1)
- HMOX1 (heme oxygenase 1)
- AKR1C3 (aldo-keto reductase family 1 member C3)
- NR4A1 (nuclear receptor subfamily 4 group A member 1)
- HSPA8 (heat shock protein family A (Hsp70) member 8)
- HSPA6 (heat shock protein family A (Hsp70) member 6)
- HSPH1 (heat shock protein family H (Hsp110) member 1)
- LDLR (low density lipoprotein receptor)
- HSPA1A (heat shock protein family A (Hsp70) member 1A)
- AKR1C1 (aldo-keto reductase family 1 member C1)
- PHLDA1 (pleckstrin homology like domain family A member 1)
- EGR3 (early growth response 3)
- S100P (S100 calcium binding protein P)
- AKR1C2 (aldo-keto reductase family 1 member C2)
- CSTA (cystatin A)
- SPRR3 (small proline rich protein 3)
- ME1 (malic enzyme 1)
- HMGCS2 (3-hydroxy-3-methylglutaryl-CoA synthase 2)
- HMGCS1 (3-hydroxy-3-methylglutaryl-CoA synthase 1)
- KRT6B (keratin 6B)
- KLF4 (KLF transcription factor 4)
- CDKN1A (cyclin dependent kinase inhibitor 1A)
- TMEM47 (transmembrane protein 47)
- PLIN2 (perilipin 2)
- BAG3 (BAG cochaperone 3)
- MLF1 (myeloid leukemia factor 1)
- ZFP36 (ZFP36 zinc finger CCCH-type)
- ATF3 (activating transcription factor 3)
- DDIT3 (DNA damage inducible transcript 3)
- NQO1 (NAD(P)H quinone dehydrogenase 1)
- SPRR1A (small proline rich protein 1A)
- FOSL1 (FOS like 1, AP-1 transcription factor subunit)
- DUSP2 (dual specificity phosphatase 2)
- HSP90AA1 (heat shock protein 90 alpha family class A member 1)
- S100A12 (S100 calcium binding protein A12)
- S100A7 (S100 calcium binding protein A7)
- ATP2B1 (ATPase plasma membrane Ca2+ transporting 1)

Down-regulated or lower (20):
- ACP6 (acid phosphatase 6, lysophosphatidic)
- PDCD4 (programmed cell death 4)
- PIK3C2B (phosphatidylinositol-4-phosphate 3-kinase catalytic subunit type 2 beta)
- CPE (carboxypeptidase E)
- TACSTD2 (tumor associated calcium signal transducer 2)
- TFAP2A (transcription factor AP-2 alpha)
- COL5A1 (collagen type V alpha 1 chain)
- APBB2 (amyloid beta precursor protein binding family B member 2)
- AZGP1 (alpha-2-glycoprotein 1, zinc-binding)
- LSM5 (LSM5 homolog, U6 small nuclear RNA and mRNA degradation associated)
- CD24 (CD24 molecule)
- NXN (nucleoredoxin)
- NUAK1 (NUAK family kinase 1)
- GGCT (gamma-glutamylcyclotransferase)
- CXCL2 (C-X-C motif chemokine ligand 2)
- GATA3 (GATA binding protein 3)
- KRT15 (keratin 15)
- TNS3 (tensin 3)
- NRIP1 (nuclear receptor interacting protein 1)
- CDKN1B (cyclin dependent kinase inhibitor 1B)

Gene list: LJP006 BT20 3H-withaferin-a-1.11
